Silenced gene: GNB2
Species: Homo sapiens
Database: CM4AI KOLF21J CRISPRi Gene Perturbation Atlas, Harmonizome

Up-regulated genes (231):
NUPR1, UNCX, CCR8, IMPG2, SHISA3, SLC25A2, MPDZ, CHRNA6, CNBD2, RPL7L1, SLC25A47, CFAP157, IL26, PNPT1, S100A12, ID1, HAPLN2, CMPK1, RS1, CERK, RPS6KB1, SETSIP, SC5D, FAM90A1, GC,
CCNG1, CASQ1, RAD9B, NRN1, SPAM1, ADIPOQ, RCAN3, LIG1, C5AR2, PIWIL1, ADCY9, CIMIP4, BTC, IKBIP, GRINA, ADGB, SNAI2, SLC6A17, ARHGDIG, FABP9, RERGL, NKAPL, ZFP41, HES2, CD8A,
ERMN, ATOH1, ZRSR2, EVI5L, PRSS57, EPO, TTC9B, TRMT11, IMPDH1, ACKR1, ENTPD3, PRKG1, CFAP47, CCN5, BPIFC, NR2F1, BANF2, TBC1D28, P2RX2, MGP, STMN4, PCDHB14, OR52H1, PROX2, PVRIG,
WFDC10A, TBPL2, RSPH6A, HRG, SEC23IP, SBNO1, SP9, PCSK1, CES4A, CSGALNACT2, PGM2, BICDL2, MTFR1, SCN2B, BDKRB1, MYF5, CD33, SLC5A11, PCDHGB4, WDR87, SPNS3, TDRD9, PAX6, CD1C, CHCHD6,
TSEN54, PPP1R14D, STOML3, YPEL4, KLK11, LRRC46, ABCC12, WFDC8, NIPAL4, PROZ, FAM90A26, CST7, GATA4, CYP1A1, SLCO2B1, SLC39A12, ZNF474, MRPL34, EDF1, C10orf90, OPRK1, LCE1E, HMGCS1, PSMC4, IL1B,
SSH3, TCF21, ZNF324B, SYNE3, RIIAD1, THSD8, FAM3D, TREML2, PIP, TSPAN19, ATP13A5, TAPT1, OR2B6, UPK3BL2, GOLGA7B, CLDN2, E2F1, SLC11A1, FAM9B, OTUD3, SVOP, GSC2, CFAP97D2, LPGAT1, SLU7,
OR2A25, KLHL41, NUTM2A, SMLR1, BIN2, LSP1, WFDC11, IFITM5, HECTD3, CDHR5, FBXO47, DNASE1L2, LRG1, MRPL36, INTS15, SRD5A3, RMDN1, PASD1, KATNB1, ITGAX, WDHD1, CDK16, PTK6, JAML, HAS2,
IFT22, CX3CR1, TMCC2, PITX2, BRINP2, PRR14L, SHLD3, ANXA13, ADAMDEC1, UNC13C, AGR2, SSTR5, APOL1, OR2AE1, NIM1K, ASTL, NEIL1, GPR12, CXorf65, RNF181, BTNL9, RXFP2, LY96, MAP1LC3C, PGAM4,
GSG1, MLANA, TMPRSS15, OR10G2, DDN, LOC124906892, QRFP, TBXT, TMCO2, NEUROD2, WDR83OS, LTK, ESAM, FAM168A, PANK4, KBTBD6, TUBA1A, SLPI, PARG, LHFPL6, MAP3K8, IDI1, SLC7A13, H2BC3, DUSP13B,
EMX2, IL6ST, SLC45A2, WBP1, FAM177B, PLPP4
